AGTR1 knockdown 96h HCC515
Homo sapiens, Enrichr library L1000 Kinase and GPCR Perturbations

Set type: genes differentially expressed after knockdown, knockout, mutation or overexpression of the named gene
Resource: https://clue.io/

Up-regulated or higher (300):
AACS, AASS, ABCA6, ABCF3, ACBD4, ACTL7A, ADAM15, ADAMTSL2, AKAP3, ALDH8A1, ALPI, ALPP, AP2A2, API5, APOL2, ARMC8, ASCL1, ASIC3, ATP10A, ATP11A, ATP13A2, ATP5F1C, AVP, B9D2, BAALC,
BAIAP2L2, BEST1, BLVRB, BMPR2, BRD8, BTBD7, BTN3A1, C14ORF56, C1orf116, C1QTNF1, CABYR, CCDC106, CCDC87, CCL13, CCN5, CCNI, CCR6, CDC16, CDHR5, CDK5R1, CDK5R2, CDKAL1, CDR1, CFAP70, CFL1,
CHRNB1, CIDEC, CIRSR, CLCN2, CLDN15, CLEC3B, CLIC4, CLN3, CLOCK, CLSTN3, CNOT8, CORO7, CPA4, CPLX2, CRIP1, CS, CT62, CYB561, DAG1, DCAF1, DDX23, DHCR7, DHDDS, DLGAP4, DLX4,
DOK1, DTNA, DYM, DYNC2LI1, ECSIT, EDF1, ELSPBP1, ENOX2, EPCIP, ERG28, EVC, EVI5, EVPL, EXTL1, F12, FAM182A, FARS2, FBXL8, FBXW10B, FDPS, FGF8, FGF9, FLJ11710, FOXG1, FOXO3,
FURIN, FUT6, GABARAPL3, GAPDHS, GAS7, GCC1, GDI2, GGPS1, GIPR, GIT1, GLP2R, GNAI3, GP1BA, GPC1, GRK1, GRM2, H1-3, HABP4, HACD1, HDAC6, HMGCS1, HNRNPM, HNRNPUL1, HOMER2, HPF1,
HSPA12A, HTR6, IDUA, IFT20, IGH, IKZF4, INSL6, ITGAX, KCNA10, KLHL24, KRT19P2, LOC399491, LRRC36, LRRC59, LRRFIP1, LSS, LY6G6D, MACIR, MAD1L1, MAGEF1, MAGEH1, MAN2A2, MAN2B2, MAP1S, MAP2K5,
MAP3K6, MARCHF5, MBD1, MED13L, MED8, MGC2752, MINDY2, MKRN3, MLLT10, MRPL22, MRPS27, MSMO1, MTCL2, MUC7, MYLK, MYOD1, MZF1, NAT9, NBEAL2, NDEL1, NDRG3, NDST1, NEK9, NFU1, NHLRC2,
NLGN3, NPFF, NPFFR1, NUDT13, OLA1, OMD, OPN3, OVOL2, OXCT1, OXCT2, OXLD1, PANK3, PARP2, PARP3, PBRM1, PCDHA3, PCNP, PCYT2, PEF1, PGK1, PGRMC2, PHEX, PHF14, PI15, PKN1,
PLEKHS1, PML, PMS2P5, PNPLA3, POLH, POLI, POLR2I, PRKACG, PRKD1, PRKN, PRPF39, PRSS23, PRX, PSD, PSMC5, PTPRM, PTPRT, QTMAN, RBMS1, RBMS2, REPS1, RETREG1, RGS12, RNASEH1, ROS1,
RPGRIP1, RPLP0, RPS18, RPS6KA4, RRAGB, RSPH14, RWDD2A, SCARB1, SCTR, SDF2, SENP5, SEPTIN11, SERPINH1, SF3B2, SHFL, SHOC2, SLC12A4, SLC15A2, SLC16A2, SLC28A1, SLC2A9, SLC35A2, SNRPA1, SNX3, SOCS7,
SP2, SPATA1, SPATA31C2, SPATA6, SREK1IP1, SSBP1, SULT4A1, SVEP1, SYNC, SYNJ1, TAF7, TBC1D22A, TBC1D30, TBR1, TEX28, TLE6, TMED9, TMEM39A, TMPRSS5, TMUB2, TNFRSF9, TNXB, TP53I3, TRIP6, TRPM1,
TSEN34, TTLL3, UBE3A, ULK4, URB1, USP9X, VAT1, VPS35, VPS39, VTI1B, WFDC8, YIPF1, YTHDF2, ZC3H13, ZCCHC4, ZIC4, ZKSCAN5, ZNF227, ZNF287, ZNF334, ZNF337, ZNF473, ZNF493, ZNF764, ZNF8

Down-regulated or lower (300):
ABCA1, ABCD4, ACP6, ACTN3, ADAM22, ADAMTS8, ADCYAP1, ADD2, ADGRV1, AHDC1, AIPL1, ALKBH1, AMBP, AMPD2, ANKRD26, ANKRD53, APC2, ARFGEF2, ARFRP1, ARHGAP22, ARL3, ARSB, ART4, ASPN, ATAD3A,
ATF7, ATP6V0A2, ATP9A, ATXN2L, C5AR2, CACNB4, CACNG2, CAMSAP1, CAMTA1, CARS2, CBLB, CD3D, CD44, CDH20, CDH9, CDK17, CENPQ, CLDN9, CLEC10A, CLUHP3, CRACDL, CREM, CRKL, CRYGA, CSDC2,
CSF2, CSRP3, CSTF2, CUL3, CXCR6, CYP3A7, CYTH4, DDN, DDX28, DELEC1, DHRS7, DHX30, DNAJC28, DNMT3B, DRD3, DTX3, EFNA2, ELP4, ENTPD2, ENTPD7, EPB41L4B, ETV4, EXTL3, F13B, F2RL3,
FAM110B, FAN1, FAT2, FAU, FCN1, FEN1, FNBP4, FOXD3, FOXE3, FSTL4, GABRG3, GCM2, GEMIN7, GFOD1, GLE1, GLIPR1, GLRA2, GLUD2, GRM1, GRM3, GSDME, GSTT4, GTPBP10, H2BC13, HAND2,
HBEGF, HJURP, HNF4G, HS3ST3B1, ICMT, IFNA6, IFNA8, IFNG, IGKV1D-8, IHH, IL1RAPL1, IMPG1, IMPG2, INO80D, INVS, IRS1, ISOC1, ITPA, KCNA3, KCNAB3, KCNC1, KCNJ10, KCNJ14, KDM4D, KEL,
KIAA1654, KIF18B, KLHL12, KLK10, KLK15, KNL1, KRT84, KRTAP1-3, LARGE1, LILRB3, LILRP2, LINC00588, LINC01711, LOC100130331, LOC100130354, LOC100505960, LOC100506571, LONRF3, LSM12, MAGEB4, MAN1A2, MAP3K7, MDN1, MED22, MGAT4C,
MGC4859, MIP, MIR622, MMP3, MMP8, MOGS, MORC1, MPIG6B, MRPL24, MRPL35, MRPL40, MRPS22, MSR1, MX1, MYL2, NCBP1, NDST3, NEUROD6, NIN, NMT1, NOC4L, NPY4R, NR2C1, NRDE2, NRF1,
NRG2, NYX, OLIG2, ONECUT1, OR12D2, OR2H1, OR2J3, OR7A10, OR7E19P, OSTF1, OTOF, OTUD7B, P2RY10, PAPOLB, PCDHA2, PCDHB17P, PCDHB3, PCDHB8, PCYT1A, PF4V1, PGAP1, PGAP4, PIGT, PIWIL1, PLEKHA5,
PMPCA, PRAMEF11, PRDM9, PREX2, PRIM2, PRLR, PRMT8, PRO2964, PRR3, PTH, PYY, QSER1, RAB28, RAB40A, RAB6A, RAD21L1, RASGRF1, RBM4, RESF1, REXO4, RNF25, RNF31, RPL36A, RPL39, RPLP1,
RRM1, RRN3, RXFP3, SAA4, SART3, SENP2, SH2D2A, SHPK, SIGLEC5, SIT1, SLC17A2, SLC25A40, SLC4A1, SLC9A7, SLCO1B1, SMG6, SMU1, SOX12, SOX14, SOX3, SPATA31F2P, SPRING1, SSBP3, SSX3, STMN4,
STRN, SUPT6H, TAF5L, TAF9, TAS2R8, TBC1D22B, TCP10L3, TECPR2, TECTA, TFCP2, TGFA, THEM6, TIAM1, TIGD6, TIMELESS, TIMM8A, TMC7, TMEM183A, TMEM248, TNFRSF13B, TOR3A, TRDN, TROAP, TRPC7, TSR3,
UBE2I, UBXN2B, UBXN4, UGT8, UNC93A, USP4, USP49, VCX2, VDR, VPS13D, WDR18, WDR4, WHRN, XIAP, YKT6, ZBTB39, ZBTB44, ZFP37, ZNF205-AS1, ZNF208, ZNF214, ZNF384, ZNF385D, ZNF556, ZNF80
